Organism: Homo sapiens
Source: Harmonizome dataset Tahoe Therapeutics Tahoe 100M Perturbation Atlas
Set type: drug perturbation
Association: gene-drug perturbation associations by differential expression of gene following drug perturbation
Measurement: gene expression by RNA-seq

Increased expression (100):
MDGA2 MAGI2 PITPNC1 GPC6 IGFBP3 HSP90B1 HIVEP3 PRELID2 GBE1 IMMP2L ASPH NLGN1 ESYT2 PDIA4 SETBP1 PPFIBP1 PCDH7 MT2A ATXN1 ZNF638 BACE2 PLOD2 TPR CTTNBP2 SMYD3
GALNT18 PRKRIP1 TANC2 PTK2 PDIA3 AKAP12 LEF1 ITPR1 EXOC4 P4HB SAMD4A WWTR1 FMNL2 NAV1 PTPRM TMEM178B APLP2 MAML3 SLC2A3 HSP90AA1 ZSWIM6 MTHFD1L ZBTB20 ANK2 PARVB
ZFYVE28 FAM3C ASAP1 SND1 YWHAG TBC1D22A UBASH3B RNASE12 TMF1 UACA CD109 DOCK4 KTN1 KDM4C MGAT5 GOLGB1 WNK1 LINGO2 SEC24A RNF150 ST3GAL1 CEMIP2 SNTB1 PPFIA4 PTGS2
FLNB PHC2 SOX13 COPA TRIO KHDRBS3 CANX GOLGA4 SLC5A3 MEF2A LRMDA RCAN1 PKP4 DHRS3 POM121 MBD5 ARFGEF3 ITGB8 HIVEP2 GLS2 EFCAB13 VPS13B DST PFKFB4 MRPS6

Decreased expression (100):
GAPDH, VGF, FN1, FMN1, SERPINE2, VIM, DCT, GDF15, ERO1A, HMCN1, CDC73, NDRG1, PABPC1, RHEB, MKLN1, IFRD1, S100A6, RNF145, CALD1, TMSB10, APP, HIF1A, NPR2, PTTG1IP, PTPRJ,
TMEM123, HELZ, ZNF292, MTPN, RLF, HILPDA, RAB7A, SLC25A36, POTEF, PGK1, NAMPT, HSPA5, MDM2, REV3L, KMT2E, EPS8, LUC7L2, TPI1, POLR2A, ARL6IP1, DDIT4, FTL, RBM39, PTMA, RAD21,
HLA-B, NOP58, CD74, RBM33, YBX1, BHLHE40, NAV3, ANXA2, PAN3, NUP58, PLCB1, RPLP0, KDM5B, COLEC11, HBP1, GNAS, LOC102724023, FRMD5, ANKRD28, ACTG1, PDE4B, ANKRD11, GULP1, C10orf90, PUM1,
TPD52, NEK7, PXMP2, PSMD14, FTH1, WDR45B, YWHAZ, WDR43, CCNL1, MOXD1, NCOA7, PNRC1, PNLIPRP3, A2M, GHR, KDM3A, HYCC1, DYRK1A, ABL2, CTSD, STRN3, CYB5R3, SYPL1, RICTOR, DENND1A

Gene set: Lenalidomide (hemihydrate)_C32
Lenalidomide (hemihydrate) perturbation in C32 cell line (Tahoe Therapeutics)
